Gene list: CRCGN013_HEPG2_24H:L20
Species: Homo sapiens
Database: Harmonizome dataset Carcinogenome Chemical Perturbation Carcinogenicity Signatures
Description: 2-methyl-1-nitroanthraquinone 10.1 um perturbation at 24 h in HEPG2 (Carcinogenome)
Set type: small molecule perturbation
Association: gene-small molecule perturbation associations by differential expression of gene following small molecule perturbation
Measurement: gene expression by L1000 assay

Increased expression (350):
CDPF1 INPP1 BLCAP LRP10 CNPY3 MICALL1 CTSL P4HTM ABCC5 DNAJB2 TIMP2 TUBB6 DDB2 DUSP14 KHDC4 TOMM34 ABHD4 SQOR IER3 GPC1 RRS1 FOSL1 CHMP6 IL4R NUDT9
EGR1 RALB MAP7D1 KIFBP CCDC92 ASCC3 RALGDS SMAD3 PRKCD PMAIP1 TERF2IP MVP EPN2 ADGRG1 DYNLT3 MAPKAPK2 KLHL21 ACOT9 STX1A KEAP1 PLK3 DUSP6 KDM5A CAB39 NR1H2
SLC35F2 TWF2 LGMN LSR RAB11FIP1 CASC3 YY1AP1 PLOD3 P4HA2 COG7 GADD45A ELL2 ECD DNM1L MCOLN1 GNAI1 DHRS7 ULK1 PTPN1 EPHA2 FOXJ3 SSBP2 E2F2 ALAS1 AEN
TIGAR POMT1 ITGAV POLD4 CYTH2 PPARG SHC1 IP6K2 PRCP PSPC1 YTHDF1 MACF1 TBPL1 RIPK1 LAP3 RNF25 PSMD2 MOK SESN1 MLLT11 BPNT2 ATG9A RASAL2 TICAM1 PHLDA3
GATA2 ZNF79 ZMYM2 DYRK3 MUL1 MAPK13 PCDHB11 UBIAD1 RAB8B RRP12 CSNK1E RTF2 ZNF432 PPIE PIGT BUD23 AKIRIN1 ST3GAL5 S100A11 HERC6 NGRN SGCB TRIP12 SDC4 TUT7
TNFRSF10B ITPKC VAT1 ZMAT3 NISCH AGAP4 LMBR1L ATG16L1 UNC13D IST1 TNKS2 TRIM32 PPP2R2D POMT2 SPSB1 ABL1 GPATCH3 SOX4 SAR1B FRS2 NECTIN2 LIF PRAF2 MEF2D CDK5RAP1
SLC35F6 TMEM185B MYLK UBE2H AP1G1 APBB1 H2BC21 DUSP11 BECN1 KDM6B CEMIP2 INPP5E ARID5A NOL3 TRIM8 ZBTB43 GTF3C1 LRRC41 GDI1 NUP58 NBEA SERPINB8 NOP2 ZFPM1 BYSL
FBRS XPC EGF CLPX LIN7A TRIB1 YJU2B PRCC ZNF669 DHX8 ITGA5 PRSS50 MAD2L1BP LOC124904942 PEX11A EMC7 VPS37B ARAP3 MSN TOR1A SLC9A1 CD151 H2BC12 BICRA ELL
TPGS1 SERINC1 SPAG9 CORO7-PAM16 HSPA6 ITCH PPRC1 CD33 ZNF350 EVX1 EFNB2 PRKRIP1 GTF2H2C RNASE7 MAFF TLE3 GIPC1 CCND3 ATP6V1D PLEKHB2 DIP2A PROCR ASB7 SGSH CDC50A
MAP7 HCFC2 TXLNA NSUN3 SUPT6H TMEM87A ZNF140 DHX40 CGRRF1 PFKFB3 TIAM1 MEAF6 BAZ2B TRPC4AP TRIM62 KIFC3 AKAP17A PORCN MBD1 VPS35L HAUS2 TP53BP2 LSG1 MAPKAPK3 THSD1
WDR26 TEX10 EMC3 ABCB9 ZDHHC24 ZNF211 LAMC2 CNKSR1 CFLAR PLEKHM2 ZNF26 NCSTN FHOD1 ATP13A1 HOPX DUSP5 TNFRSF12A MDM2 ZMPSTE24 ATOSB TMEM33 PXDC1 USPL1 FHL2 LRPAP1
ZNF212 CSRNP2 TCF15 SLC12A6 USP19 TRIT1 OXCT2 B4GALT3 COL4A6 BAG3 AAR2 BTG2 SMURF1 RCOR3 PPARD NBR1 ABCF3 TMEM115 ZNF222 ADGRE5 MON1B PPM1D RCBTB2 GABARAPL1 RHBDF1
SH3GL1 MARCHF5 BTAF1 ABCC10 TRIAP1 APH1B ZNF10 SDF2 ALDH1A3 HDAC7 TMPRSS2 MICAL1 LTBR PRPF3 TGFBI PI4KB KLHL36 POLR3E JMJD6 APPL2 USP4 ANKRD10 PRKCQ PPP2R2A AMIGO2
TRIM22 PIK3R3 DEGS1 VGLL4 ABL2 GPR183 ZNF586 ZYX HELZ PRKD2 ZNF35 DDX42 PHLDA2 HPSE YIPF3 TSC22D4 EHD4 GAREM1 NAPSA ZNF335 PNKD P3H4 ARPIN-AP3S2 AQP3 NAA35

Decreased expression (421):
FGFR4 STUB1 AURKB C2CD5 PECR NIPSNAP1 PYCR1 LDHD C5 PSRC1 GALE PLEKHJ1 CCNA2 HMGCS1 CDC20 SOAT2 ZW10 CCNB2 CEBPA TIMM9 LBR BLMH HERPUD1 HMGCR TOP2A
KLHDC2 PKIG ECH1 BUB1B MELK TCTN1 MYBL2 POLE2 PGM1 MRPS16 HADH CHEK1 MRPL12 CCNB1 TMEM97 PCK2 AKR7A2 FDFT1 PCCB PROS1 UGDH TEDC2 ITGAE STMN1 RSU1
KIF15 PSMG1 AMDHD2 ALDOC RPIA ANO10 PLK1 MIS18A HACD3 PHKB PCBD1 CDC6 PLS1 CDK4 A1CF DENND2D UBE2L6 ASGR1 BIRC5 RFC2 ANAPC15 SRD5A1 SULT2A1 SLC2A10 ANGPTL8
MTHFD1 OXA1L NT5DC2 SLC7A5 CENPA ANG LSM4 APOM PAH CDKN3 ADH6 UBE2C ZDHHC6 NR1H4 SPDEF COG2 MNAT1 B4GAT1 SNX15 SLC25A10 DSCC1 DCK SLC25A13 ZNF835 SAA4
RNASE4 TCTN2 SERPIND1 ELP4 SLC30A10 AMBP PSME1 MRPL44 ERBB2 CDT1 CHEK2 SHMT2 SLC2A6 ITIH2 NFIL3 UXT CPB2 MBL2 MSRA EPB41L2 GMDS HMGA2 ISOC1 MSH2 AKR1D1
ATL2 DLGAP5 ERO1A FBXO5 SERPINA1 PCNA NLRP2B TRAPPC3 TLCD3A KDELR2 PYGL IDI1 ITGB3BP CDC7 LEFTY1 NRTN MVD AGMAT WDHD1 ASF1B NEIL3 KIF18A SLC2A2 PXMP2 SCGB1D1
USP6NL FIRRM TRIB3 KIF18B GPT PPFIA4 LOC124907782 ATP7B KIF11 ENOPH1 LMNB1 DFFB INCENP SRBD1 SLC37A4 HEBP1 SERPINC1 AHSG ANXA7 SERPINF1 AUNIP VSNL1 CAMKMT ASPM ERCC6L
APOC3 CADPS2 TBC1D8B FMOD ZNF83 NUP85 RIDA ERBB3 TMA16 PRUNE1 DBF4 DECR1 OIP5 FABP1 IDH1 MSH6 TK1 NUCB2 SPC25 MAP3K4 PEG3 DHRS4 SUV39H1 TMEM109 DBR1
GCAT ZNF747 RNF130 SYNE2 PBK ALDH1B1 CBR1 MEFV CMAS UNG MYO10 EXT1 DHFR PYY KIF14 P2RX5 CDCA3 GSTK1 EMID1 SDF2L1 HMMR SNRNP25 FTH1 HIBCH GTF2H4
SLC25A1 PSPH SAMM50 SLC17A2 ARHGAP11A KHK MCM4 UCHL5 USP1 SORD CCL15 IQGAP2 RAD51AP1 LMBR1 PPM1H DEK STX8 TUBB4A FOXM1 MTA1 GDPD5 HS2ST1 CENPS-CORT GINS1 ZNF528
EHHADH VASH2 PAPSS2 NCAPG2 DDX3Y GJB1 GPC3 INHBE ATAD2 BNIP3 RAB26 SERPINA7 APOB UQCR10 KIF23 SMC6 THEM6 SERPINA3 BTBD8 RAPGEFL1 FBF1 LIPC FEN1 FBXO31 MAD2L1
MTERF3 ORM2 EMC9 SHMT1 PARPBP ZDHHC4 LOC102724560 EBAG9 WASF1 SCD ITIH3 PAFAH1B3 SLC43A1 DHCR24 SKA1 GATD3 MAT1A CENPX XYLT1 IGFBP1 FOXA2 NCAPH CDK1 GIPC2 BCL2L14
SERPINA4 ASRGL1 HSPD1 UGT2B17 APOA2 PPFIA3 VPS26C DENND10 KREMEN2 NUDT6 UGT2A3 RFC5 AVPR1B FAIM MRPL11 CANX KIF4A PGAP2 LOC107986346 MTTP ALG6 TERT RFC4 RMI1 ACO1
GOLPH3L MAOB STOML2 HAT1 PLSCR4 VCAM1 SLC1A4 PEPD FZD7 APOH ADI1 POLD1 SCARB1 SERPINA10 SLC5A6 SNX10 LGR5 FANCE STAP2 DNPH1 FANCG FLT3 PCSK1 RAD51 SECTM1
MACROD1 VIPR1 POLR2I OCEL1 INHBC HNRNPC GTPBP3 PPP3CB ABCG5 MYL9 CENPM ISLR AURKA NARS2 VPS28 TTC3 COX16 UBE2L3 TTF2 MPZL2 CCP110 AAAS LCK TBC1D16 C4BPA
APOA1 MRPL16 FCHSD2 DPH5 WASHC5 GPALPP1 ASB13 PCYT2 CEACAM7 SH3D19 DUT YEATS4 VRK2 PARG NPC2 MIMS2 SLC11A2 MYH10 NPM3 CASP7 MCM10 ADTRP SLC27A6 KIAA1549L BABAM1
NUPR1 ZNF274 LSM5 IREB2 CDK14 RNF144A PTGES3 LGALS8 HACL2 GNAS PYROXD1 KCNMB4 DCXR MSMO1 DERA CRIPTO3 NTAQ1 ROCK2 TAF5 CXCL6 C3
